Gene list: Imiquimod (hydrochloride)_NCI-H23
Species: Homo sapiens
Database: Harmonizome dataset Tahoe Therapeutics Tahoe 100M Perturbation Atlas
Description: Imiquimod (hydrochloride) perturbation in NCI-H23 cell line (Tahoe Therapeutics)
Set type: drug perturbation
Association: gene-drug perturbation associations by differential expression of gene following drug perturbation
Measurement: gene expression by RNA-seq

Increased expression (100):
TXNRD1, HSP90AB1, EEF2, ERRFI1, TFPI2, TRIO, GRAMD1B, XPO1, TPM3, MARCHF4, RPL3, CSDE1, KPNA4, RTN4, SNRNP200, EEF1A1, KDM3A, ITGB1, CRIM1, OGA, MYH9, ANKRD36, CSNK1A1, NCAPD2, SMAD3,
UBAP2L, CTTNBP2NL, NPM1, NCKAP1, ANO6, SLC2A3, PRKDC, ZFC3H1, PGK1, NIPBL, KLF7, ELL2, RAD51B, PABPC1, PLEC, ATP11A, NUP153, PHIP, SYNCRIP, UBR5, CLTC, SYNE2, AHNAK, HSPA8, EPN2,
RRM2, CALM2, PPME1, SMURF2, RUSC2, RBM33, HNRNPA2B1, PLCB4, ZFAND3, MYPN, NAMPT, UBC, DYNC1H1, DDX5, PFKP, GNAI3, SRGAP1, USP22, EIF4B, MKI67, FXR1, PRRC2A, OGT, BNIP3L, LRPPRC,
MARCHF6, TEAD1, HNRNPU, DGKD, NFAT5, CEP250, H1-0, KDM7A, ARID1A, CKAP5, IGF2BP3, HERC4, SINHCAF, PPP6R3, PUM1, RNF145, EIF3A, ANKRD36B, RASA2, ETS1, WNK1, TOP2B, ETNK1, CCNL1, HNRNPH3

Decreased expression (100):
GAPDH, TMSB10, VIM, PTMA, ITPR2, RPL35A, RPS8, RPL37A, HLA-B, RPS3, RPLP1, RPS19, TPT1, RPS21, RPL37, RPS27, HSP90B1, RPL31, RPS29, IFI6, MTHFD1L, MT2A, RPS12, SCD, FTL,
RPS6, ACTG1, RPL23, HMGA2, RPS15, RPS10, RPL36, RPLP2, RPL26, AFF3, EGR1, PFN1, RPL38, RPL34, EIF5B, PRH1, RPS27A, YWHAB, S100A10, RPL9, RPL19, RPS25, RYR3, RPS17, AKAP12,
RPL11, RPS14, GNAS, RPL28, IER3, RPS23, HSP90AA1, ASH1L, P4HB, POTEF, RPS13, INTS6, TPM2, LOC102724023, RPL36A, RPL12, RPS24, EIF1, RPL35, RPS20, MARCKS, RAB7A, RPL5, TANC2, RPL27,
RPLP0, CALR, FNDC3B, ATRX, RPL32, RIMS2, ATXN1, PARP14, RPS16, PSMA7, THSD4, AEBP2, RPL8, CUX1, KCNMA1, WNT2B, DNAJA1, NLGN1, S100A6, SHANK2, RSF1, MCL1, BPTF, TAS2R14, PITPNC1
